Organism: Rattus norvegicus
Source: Enrichr library TG GATES 2020
Set type: genes differentially expressed in rat or human cells and tissues after a compound
Resource: https://toxico.nibiohn.go.jp/english/

Genes (713):
Abca1, Abca8, Abca8a, Abcb1a, Abcc4, Abcc8, Abcg1, Abracl, Abtb3, Acadsb, Acat1, Dap, Acbd4, Acot1, Acot2, Acot3, Acot4, Acot9, Adhfe1, Ahctf1, Aig1, Aimp1, Akr1c1, Akr7a3, Alas1,
Aldh18a1, Aldh1a1, Aldh1a3, Aldh1l1, Aldoa, Angptl3, Ankrd46, Anp32e, Anxa2, Anxa5, Anxa7, Aox1, Apoa4, Apobec1, Apon, App, Appl1, Arf4, Arfgap3, Por, Arhgap11a, Arl11, Armcx3, Arpc1b, Arpp19,
Arrdc4, Arsb, Asah1, Asns, Aspm, Atf3, Atoh8, Atp5if1, Atp6v1d, Aurka, Aurkb, B3galnt1, B4galt5, Basp1, BCL2A1A, Bex3, Bhlha15, Bhlhe41, Birc5, Blnk, Bphl, Btg2, Btg3, Bub1, Bub1b,
C10h17orf58, C1h19orf12, C5ar1, Ca3, Ca5a, Cadm1, Calu, Camk2d, Capg, Caprin1, Cavin3, Ccdc167, Ccdc66, Ccl26, Ccna2, Ccnb1, Ccnb2, Ccnd1, Ccng1, Cd276, Cd300c2, Cd44, Cd53, Cd63, Cd83,
Cd99, Cdc20, Cdc73, Cdca2, Cdca3, Cdca5l1, Cdkn2c, Cdkn3, Ceacam1, Cenpf, Cenpk, Cenpn, Cenpq, Cenpw, Ces1c, Ces1d, Ces1e, Cgref1, Chchd6, Chek1, Chpf, Chsy1, Cited2, Cks2, Clcn3,
Clec4a3, Clec7a, Clic1, Cmya5, Cnnm2, Coa3, Col1a1, Col1a2, Col3a1, Col4a1, Col5a2, Commd6, Comtd1, Copg1, Coq8a, Coro1a, Cotl1, Cpq, Crat, Crem, Cst7, Cstf3, Ctps1, Ctsd, Cxcl12,
Cxcl16, Cxcr4, Cyba, Cyp26a1, Cyp2d4, Cyp2j3, Cyp2t1, Cyp4a1, Cyp4b1, Cyp7a1, Cystm1, Dad1, Dck, Dclre1a, Dctpp1, Ddit3, Ddost, Ddx21, Ddx39a, Dennd2d, Depdc1, Dlgap5, Dnajc10, Dnajc9, Dph3,
Dpp7, Dpt, Dpyd, Dram1, Dscc1, Dtx4, Dtymk, Dut, DYNLT1A, E2f1, Ech1, Eci1, Ect2, Edem2, Ednrb, Eef1b2, Eef1g, Eeig2, Egr2, Lbp, Eif1ax, Eif2b3, Eif3a, Emp1, Emp3,
Enc1, Enpp3, Ephx2, Ergic2, Eri2, Esco2, Espl1, Ethe1, Evi2a, Exph5, Extl1, Ezr, F2r, Fabp2, Fabp4, Fabp5, Fads3, Fam13a, Fam3c, Fat1, Fbn1, Fbxo30, Fchsd2, Fcna, Fen1,
Fgf21, Fgfr2, Fkbp11, Flna, Flvcr2, Fmo1, Foxh1, Fxyd1, Fxyd2, Fxyd5, Fyn, Fzr1, Gabarapl1, Gas5, Gask1b, Gca, Gcdh, Get1, Ggt5, Gins1, Gins4, Glipr1, Glt8d1, GM11575, GM4961,
GM50478, Gnai3, Gne, Gnmt, Golph3l, Gorab, Gosr2, Gpld1, Gpnmb, Gps1, Gpt2, Gpx2, Gpx3, Gstm3, Gstm7, Gstp3, Gucy1b2, Gucy2c, Guk1, H2ax, H2az1, H6pd, Haus4, Heatr1, Hexb,
Hexim1, Hid1, Hltf, Hm13, Hmgn3, Hmmr, Hnrnpa1, Hopx, Hpf1, Hsd11b1, Hsd11b2, Hsdl2, Hspb1, Hspb8, Htatip2, Hyou1, Ica1, Ier2, Ifi27l2a, Ifit1, Igf2r, Igsf10, Igsf6, Il1r1, Il2rg,
Impdh2, Inhba, Inhbc, Inhbe, Inmt, Ino80c, Ipo11, Iqgap3, Irak1, Isyna1, Itga6, Itgal, Itgax, Itgb1, Itgb1bp1, Ivd, Iyd, Josd2, Jpt1, Jund, Kcnj8, Kdelr3, Khk, Kif11, Kif18b,
Kif20a, Kif20b, Kif22, Kif23, Kifc1, Klf15, Klf6, Klf9, Kmt5a, Knstrn, Krt18, Krt87, Krtcap2, Lbhd2, Lcn2, Lcp1, Cdk1, Lepr, Lgals1, Lgals2, Lgals3, Lgmn, LILRB4A, Lin9, Lipc,
Lmna, Lmo7, LOC100912041, LOC100912602, LOC102546572, LOC102547700, LOC102549726, LOC102550606, LOC102552369, LOC102554026, Lox, Loxl1, Lpl, Lrg1, Lrrc59, Lrtm2, Lsm8, Lyrm9, Macrod1, Mad2l1, Man1b1, Manba, Map4k4, Mapk9, Marveld1,
Mcee, MCHM2, Mcm3, Mcm4, Mcm6, Mcm7, Mdh1, Mdm2, Me3, Metrnl, Mgat4b, Mgst3, Mis18a, Mki67, Mlec, Mme, Mmp12, Mmp2, Mnd1, Mpdz, Mphosph6, Msn, MUP8, Mybl1, Myh10,
Myo1c, Myo5a, Myof, Nap1l1, Ncapd2, Ncapg2, Ncaph, Nceh1, Ndc1, Ndrg1, Nectin3, Neto2, Neurl3, Nim1k, Nipal2, Nit2, Nme2, Nol3, Nolc1, Nomo1, Nop58, Npas2, Npdc1, Nr1i3, Nr3c2,
Nrep, Nucb2, Nucleolin, Nuf2, Nup133, Nupr1, Nusap1, Nutf2, Odc1, Odf2l, Olr59, Orc3, Ost4, Ostn, Otc, Otub2, Otulinl, P2ry1, Pabpc1l2a, Pabpc4, Pak1ip1, Pald1, Papss1, Papss2, Parp6,
Parpbp, Pbdc1, Pbk, Pcdha12, Pck2, Pclaf, Pcna, Pcsk6, Pdlim1, Pea15, Pf4, Pfdn1, Pfkfb3, Phf6, Phgdh, Pik3c2g, Pira2, Pkia, Pkib, Pla2g12a, Pla2g4a, Pla2g6, Plaat3, Plcxd2, Pld3,
Plin3, Plk1, Plk4, Plpp5, Plscr1, Pmepa1, Pmm1, Pnkd, Pnn, Pold2, Polg2, Rpa2, Polr3g, Popdc2, Postn, Pou6f1, Ppic, Ppih, Ppil3, Ppp1r9b, Prc1, Prnp, Proc, Prodh1, PRSS43,
Psip1, Pter, Ptgr3, Ptpdc1, Ptprc, Ptprd, Ptrh2, Pttg1, Pvr, Pyroxd2, Rab30, Rab32, Rab3d, Rab3ip, Rab40b, Racgap1, Raph1, Rasgef1b, Rbbp8, Rbl1, Rcn1, Rcn2, Rdh5, Reep5, Resp18,
Rexo2, Rfc3, Rfc4, Rgs4, Rgs5, Rhobtb1, Rint1, Riok3, Ripk3, Rnd1, Rpl12, Rpl13a, Rpl14, Rpl23a, Rplp0, Rps24, Rps5, Rps6ka3, Rps8, Rrm1, Rrp12, Rsad2, S100a10, S100a11, S100a6,
S100g, S1pr1, Sack1d, Saxo6, Scarb2, Scpep1, Sec11c, Sec61a1, Selenom, Selenos, Sema3c, Serf1, Serpina4, Serpina7, Serpinh1, Sez6, Sfi1, Sfpq, Sfrp1, Sgcb, Shc4, Shcbp1, Ska1, Slc13a4, Slc15a3,
Slc16a10, Slc16a13, Slc1a2, Slc25a24, Slc25a32, Slc25a4, Slc25a45, Slc25a48, Slc30a10, Slc35b1, Slc35b4, Slc35e3, Slc39a11, Slc3a2, Ca1, Slc45a3, Slc46a1, Slc4a4, Slc66a3, Slc8a1, Slco1a6, Slco2a1, Smc2, Smc4, Smn1,
Snrpa, Snrpf, Snx10, Sox4, Spag5, Spc24, Spc25, Spin2b, Spink1, Spp1, Sqor, Srd5a3, Sri, Srxn1, Ssr1, Ssr2, Ssr4, Stac3, Sting1, Stk17b, Sult1a1, Sult1c2a, Sult1c3, Synpo, Tacc3,
Tafa1, Tagln, Tagln2, Tax1bp3, Tbc1d1, Tbc1d31, Tceal9, Tcf19, TCPM1, Tdo2, Tdrp, Tent5a, Tfrc, Thnsl1, Ticam1, Timeless, Timp1, Timp2, Tk1, Tkfc, Tln2, Tlr8, Tmbim7, Tmed3, Tmem120a,
TMEM167, TMEM170, Tmem176a, Tmem184c, Tmem248, Tmem258, Tnfrsf11b, Tnfrsf12a, Top2a, Topbp1, Tpbg, Tpd52, Trib3, Trim47, Trim59, Tsc22d1, Tspo, Ttk, Tubb4b, Tubb5, Tubb6, Tusc3, Twnk, Txndc5, Tyms,
Tyro3, Tyrobp, Uba5, Ube2c, Ube2s, Ube2t, Ubn1, Uggt1, Ugp2, Uhrf1, Unc5cl, Uroc1, Usp1, Usp42, Utp6, Vim, Vipr1, Vldlr, Vnn1, Vrk1, Wars1, Wee1, Wfdc2, Wsb2, Xpo1,
Xpo4, Ywhah, Ywhaq-ps1, Zdhhc2, Zfand2a, Zfas1, Zfp367, Zfp664, ZMIZ1OS1, Zpr1, Zscan5b, Zwilch, Zwint

Gene set: 14d CCL4
